Organism: Homo sapiens
Source: CM4AI KOLF21J CRISPRi Gene Perturbation Atlas, Harmonizome

Up-regulated genes (96):
ANKRD10, ARFIP1, ATG7, ATP5F1A, ATRX, ATXN7L1, B2M, BCL11A, BCL2L14, BICD1, BICRAL, BTBD7, CCNI, CGRRF1, CLCN5, CLMP, CRCP, CSRNP3, CTNNA2, CYP51A1, DHTKD1, DLG5, DNAJC11, DRG1, DYNC1I2,
DYNLL2, EIF4E, ENOSF1, EPHA6, FBXO33, FBXW10, FGFBP3, GABARAP, GATAD2A, GLS, GNAQ, GOLM2, GON4L, H4C5, HDAC2, HLTF, ISG15, KDM2A, LDB2, LDHA, LSM12, LUC7L, MAGOH, MARK3, MRPL45,
MRPS35, MYCBP2, MYH10, NPIPB5, NUP153, NUP160, PCGF6, PCYT1A, PDCD10, PDCD2, PDPN, PDZD2, PID1, PMM2, POLR2E, PSMG1, PSMG2, PTBP3, RAB1A, RANBP17, RAPGEF5, RBMS3, RNF44, RPE, RSRC2,
RTF1, S100PBP, SARNP, SEC22B, SELENOS, SEPHS1, SFI1, SGO2, TBC1D16, TCEAL9, TCF20, TDG, TIMMDC1, TM9SF4, UBA6, VAMP2, YTHDC1, YTHDC2, ZMYM4, ZNF814, ZNF850

Silenced gene: CCDC121
